Organism: Homo sapiens
Source: Enrichr library LINCS L1000 Chem Pert
Set type: genes differentially expressed after treatment with a drug or compound
Resource: https://clue.io/

Up-regulated or higher (79):
ACKR4, ACLY, ADCY9, ADH5, AFF1, AMOT, ANXA2P1, ANXA2P2, APMAP, APOE, ARHGAP28, ATP2A3, ATP6V0A1, AVP, BATF, BAX, BFSP2, BTBD2, C5, CA12, CACNA1D, CACYBP, CADM4, CAPN10, CAPN9,
CASQ2, CBFA2T2, CBLL1, CCL25, CCND2, CDK2, CEP76, CFAP45, CHRDL1, CLEC4A, CLPX, COCH, CR2, CRISP1, CUL5, CYP2E1, DCAF11, DECR2, DHTKD1, DLGAP2, DLGAP4, DMWD, DNAJC9, DNMT3L, DSG2,
EDA, EIF4G3, EP400, ERG28, FAM163A, FAXDC2, FBXO24, FGFR1, GADD45A, GUCY1B2, H2AZ1, H2BC4, IL22RA1, IPPK, KAZN, KLHL27, LMO4, NAXD, NOTCH1, OXA1L, P2RY2, PLA2G2E, PLCE1, POU3F2, PPP3R1,
SMC1A, SPAG1, TRIM13, XK

Down-regulated or lower (74):
- ACAA1 (acetyl-CoA acyltransferase 1)
- ACTB (actin beta)
- ADK (adenosine kinase)
- ADM (adrenomedullin)
- AGFG2 (ArfGAP with FG repeats 2)
- AHCYL2 (adenosylhomocysteinase like 2)
- AHNAK (AHNAK nucleoprotein)
- AKAP13 (A-kinase anchoring protein 13)
- AKR1C1 (aldo-keto reductase family 1 member C1)
- ALX3 (ALX homeobox 3)
- ANK2 (ankyrin 2)
- AP1M2 (adaptor related protein complex 1 subunit mu 2)
- ARPC2 (actin related protein 2/3 complex subunit 2)
- ATG9A (autophagy related 9A)
- ATP2C1 (ATPase secretory pathway Ca2+ transporting 1)
- AURKA (aurora kinase A)
- BBIP1 (BBSome interacting protein 1)
- BCLAF1 (BCL2 associated transcription factor 1)
- BHLHE40 (basic helix-loop-helix family member e40)
- C2 (complement C2)
- CA4 (carbonic anhydrase 4)
- CARMIL1 (capping protein regulator and myosin 1 linker 1)
- CASP3 (caspase 3)
- CCL5 (C-C motif chemokine ligand 5)
- CCN2 (cellular communication network factor 2)
- CLDN11 (claudin 11)
- CNOT4 (CCR4-NOT transcription complex subunit 4)
- COASY (Coenzyme A synthase)
- CREB3L1 (cAMP responsive element binding protein 3 like 1)
- CSH1 (chorionic somatomammotropin hormone 1)
- CTTN (cortactin)
- DCAF7 (DDB1 and CUL4 associated factor 7)
- DDIT4 (DNA damage inducible transcript 4)
- DDR1 (discoidin domain receptor tyrosine kinase 1)
- DDX31 (DEAD-box helicase 31)
- DHRS9 (dehydrogenase/reductase 9)
- DLK1 (delta like non-canonical Notch ligand 1)
- DNAL4 (dynein axonemal light chain 4)
- DOC2B (double C2 domain beta)
- DPP6 (dipeptidyl peptidase like 6)
- DSCC1 (DNA replication and sister chromatid cohesion 1)
- EED (embryonic ectoderm development)
- EHMT1 (euchromatic histone lysine methyltransferase 1)
- EPO (erythropoietin)
- GABRE (gamma-aminobutyric acid type A receptor subunit epsilon)
- GATA3 (GATA binding protein 3)
- GFRA3 (GDNF family receptor alpha 3)
- GNAS (GNAS complex locus)
- HDAC6 (histone deacetylase 6)
- HEBP1 (heme binding protein 1)
- HLF (HLF transcription factor, PAR bZIP family member)
- HLTF (helicase like transcription factor)
- HNRNPH2 (heterogeneous nuclear ribonucleoprotein H2)
- ICAM3 (intercellular adhesion molecule 3)
- IQGAP1 (IQ motif containing GTPase activating protein 1)
- LHX1 (LIM homeobox 1)
- LPGAT1 (lysophosphatidylglycerol acyltransferase 1)
- MISP (mitotic spindle positioning)
- MTCL1 (microtubule crosslinking factor 1)
- NMT1 (N-myristoyltransferase 1)
- NOS3 (nitric oxide synthase 3)
- NPRL2 (NPR2 like, GATOR1 complex subunit)
- OLFML2B (olfactomedin like 2B)
- PAK6 (p21 (RAC1) activated kinase 6)
- PLCB3 (phospholipase C beta 3)
- RALA (RAS like proto-oncogene A)
- RFX5 (regulatory factor X5)
- RXYLT1 (ribitol xylosyltransferase 1)
- SH3BP5 (SH3 domain binding protein 5)
- SIRAL2 (SIR2 antiphage like 2)
- SKIC2 (SKI2 subunit of superkiller complex)
- SMNDC1 (survival motor neuron domain containing 1)
- TCERG1 (transcription elongation regulator 1)
- WASHC3 (WASH complex subunit 3)

Set: CPC017 HT29 6H-ikk 16-10.0
